DBX1
Homo sapiens, CM4AI KOLF21J CRISPRi Gene Perturbation Atlas, Harmonizome

Up-regulated genes (241):
PRRT1 MCRIP1 FGL2 MKRN3 H1-8 CCDC152 RNF113B OR2A14 TNFRSF11A UPK3A GLIPR1 KCNT1 SCRT2 F2RL2 KLRK1 CCDC27 PROSER1 CDIN1 ARPP21 PCDHGB5 CD27 RTN4RL1 AMER3 ANXA13 ZNF843
OR10A2 C4orf17 CFAP299 FURIN NOTCH1 RNF4 ADCY10 PARL MYH7 BPIFB1 PGA3 NPHP1 LGALS2 OR7D2 SDSL MYBL2 H3C13 PCDHGB3 CD79A COL9A2 AAMP TRHR NHLRC1 OR14A16 SULT1A2
RSPH14 VXN RCHY1 KPTN PRR20G TMEM213 KCNK3 FRMPD2 SPACA3 A3GALT2 MYOC HTR4 GABRB2 DRD5 C11orf86 GJB5 CFAP107 IP6K3 RNASE9 SAMD15 BLK SPDYE18 HSFX2 FETUB EGFLAM
FBXO39 NFX1 PCDHGC3 TMEM121 SULT1C4 ZBTB3 SPATA46 SLC30A4 FBXL17 LIN54 C10orf67 GBX2 YPEL4 SOST PARP3 OPRL1 DNAJC5B STYXL2 DNAAF8 TERB2 PLAAT2 PPDPFL CPLX4 SIAH3 FAM131C
MANSC1 FER KIF2C SIGLEC9 ISLR2 AZU1 AGXT2 CCDC60 GGT6 C17orf114 HIGD1C GPR150 UQCRC2 CYSRT1 RNF112 NPPB PRR18 H2BC1 TFEC PAX3 POTEI CFAP74 GJB1 HAPSTR2 IZUMO4
GLRA3 HRCT1 OTX1 ATP2B3 SLC6A12 CELF6 SLC35B2 MCM10 VRTN ABLIM3 TRPM8 ZCCHC18 ABTB1 SH3BP2 CDH17 MAP1LC3C ZMYND10 GPR62 CYP3A43 PRRX2 KLK7 GSDMA CA1 ATG4A CLEC5A
RAB27B PRSS22 C8orf89 WASF2 EXOC3 SP7 ADH5 SCNN1B NOX1 FGF23 NEK6 NLRP7 BAALC VMO1 GOLGA6A TMEM53 BCL2L15 EVPLL SYNGR4 CRYBA1 ROBO3 KCNH3 MOS TARS1 CLXN
KCNJ8 AJM1 GDPD1 GMNC CIMAP1B ZIC4 BRIP1 ABCA9 FGFBP1 IL5RA SCGB1A1 SPDYC PNMA8A GATD3 H2AC1 RTP4 CYP26C1 DEFB127 RNF215 BSPH1 ALPK2 CFAP45 RASL11A TXNL4B SCEL
STRIP2 FCER2 PI16 SCGB3A1 TMEM106B H2BW1 ATP1A4 VEGFD ANKK1 DGAT2 BCL9 MMP20 CRYGA SLC15A5 EBLN2 SULT6B1 DAW1 PLA2G12B C18orf63 DNASE1L2 PLA2G4D EHBP1 FPR2 VN1R1 AR
MYBPC3 DNAJC12 C2orf78 RNF39 ABCG5 BTF3L4 PLD6 PGAM2 ADGRG7 DDX49 SIRPB2 LMOD2 FGF21 PDE9A TMEM276 AJUBA
